Organism: Homo sapiens
Source: Enrichr library LINCS L1000 Chem Pert Consensus Sigs
Set type: genes differentially expressed after treatment with a drug or compound
Resource: https://maayanlab.cloud/sigcom-lincs/#/Download

Up-regulated or higher (247):
ACTA2, ACTG2, ADD3, ADGRA3, AEBP1, AGPAT5, AK4, AKAP12, ALDH7A1, ANO1, ANP32B, ANXA6, AOPEP, AP5M1, ARG1, ARHGAP25, ARL3, ASPN, ASRGL1, ATP5F1A, ATP5F1C, ATP6V1D, AUTS2, B4GALT6, BAG5,
BBOF1, BBX, BCHE, BGN, BPHL, BZW1, C1QTNF3, C6, CAP1, CARMIL1, CCDC69, CCN1, CCNA1, CD200, CDC123, CDCA4, CDH2, CEP55, CETN2, CHD9, CHP1, CLDN10, CNN1, CNTN1, COBLL1,
COL3A1, CORO1A, CSRP1, CSRP2, CTBP2, CTSC, CXCL1, CXCL12, CYBA, CYP4F3, DAAM1, DACH1, DACT1, DCN, DCXR, DIP2C, DNAJB1, DNMT3B, DPYSL3, DUSP1, DYNLL1, DZIP1, EEF1D, EFCAB11, EFHC1,
EIF5, EIF5A, EIF5B, EML1, ETNPPL, EYA1, FABP5, FAM120A, FERMT1, FHOD3, FNTB, FOXC1, FRS2, G0S2, GAS1, GATM, GNAI1, GNPTAB, GOLGA5, GOLPH3, GPM6B, GUCY1A1, GYG1, HIGD2A, HLA-DPB1,
HNRNPAB, HNRNPF, HSPA1A, HSPA2, HSPB8, HSPD1, IDH2, IFRD2, IK, IL13RA2, INAVA, INPP5A, INPP5F, INTS8, ISL1, ISOC2, ITM2C, JAK1, JARID2, KHDRBS3, KLHL9, KLK10, KLK11, KRT18, LAIR1,
LAMC2, LUM, MATN2, MBP, MEIS1, METRN, MFAP4, MKKS, MMP10, MNAT1, MNS1, MOB1A, MPDZ, MSH6, MUC16, MUC5AC, MYH10, MYH11, MYLK, MYO5C, NACC2, NCAM1, NDN, NME5, NOLC1,
NPR1, NPTX2, NR2F1, NR2F2, NR4A2, OSTF1, OXR1, PABPC3, PAEP, PBX3, PCDH9, PCNA, PCOLCE2, PCP4, PDLIM3, PEBP1, PFKFB3, PFKP, PLA2G2A, PLN, PPP2R5C, PPP2R5E, PPP4R1, PSMD10, PTDSS1,
PTGIS, PTPRCAP, PTPRZ1, PUF60, RAB23, RAB4A, RAB8A, RAP1A, RAP2A, RBP4, RGS3, RIDA, RNF167, ROBO1, RPP40, RRAGD, RTRAF, SDS, SELENOP, SEPHS1, SHB, SHMT1, SHOC2, SIX1, SLC12A2,
SLC6A15, SMAD1, SORBS1, SORL1, SPA17, SPAG6, SPARC, SPON1, SPRR3, SRSF3, ST3GAL6, STK10, SUPV3L1, SYNE1, SYNJ2BP, TBC1D16, TCN1, TDO2, TDP1, TERF1, TEX10, THBS2, TMEM231, TMEM47, TMOD1,
TPPP3, TRIM29, TRIP13, TUBA4B, TUBB, TUBB2B, TUBB3, TUBB4B, TUBB6, UCHL1, UQCRB, USP46, VASH2, WIPI1, WT1, YWHAZ, ZBTB1, ZC2HC1A, ZDHHC6, ZMIZ1, ZNF423, ZNF706

Down-regulated or lower (246):
PDGFC, WEE1, IGSF1, GADD45A, DKK2, NRGN, MYBPC1, FTH1, LRP8, ISG15, TCTA, SEL1L3, CKM, RNF19B, IER5, RTN2, FKBP1B, FRY, SEZ6L2, ANPEP, SLC75A1, TSC22D1, CLIC4, ARNT2, FOLR1,
HOPX, RRP8, CD86, TMED3, NELL2, ENO2, IDO1, CAMK1, TNFAIP6, PHLDA2, CXCL11, KRT81, OLFML2A, MT1G, MAP3K7CL, DLX5, IL2RA, MALL, LY75, DDX60, S100A12, TRIB2, ABCC3, CHI3L2, SCGB2A2,
MAMLD1, S100P, RGS13, CALML5, TAL1, CCDC92, ATF3, BEX1, IPO13, KRT20, NFE2L2, NAMPT, KCNN4, ANKRD10, COMT, CPB1, PPBP, PRSS8, OPN3, HK2, NNMT, NEU1, SLC7A1, ATP2C1, SLAMF7,
CYBRD1, FXYD3, PRKAR2B, KYNU, CCR7, SULT1C2, PCK2, MET, MT1M, NFE2L1, MAGEA3, ID1, MSX1, SFTPB, SRC, KCNJ2, BTG2, NUPR1, NKX2-1, FCER1A, KMO, GPR65, GPRC5A, ITPR3, CD44,
PPL, LTF, MYBL1, KTN1, RHOH, EREG, GPR171, TGFBI, MTMR11, TPP1, HERPUD1, LAMP3, JCHAIN, GPD1L, DEGS1, SLC1A1, GGT1, BMP2, SPRED2, AKR1B1, CXCL10, CHI3L1, SLC7A5, S100A9, SIDT2,
AGR2, PSAP, P2RX5, MX2, AMIGO2, CD55, IFIT2, TOX3, S100A8, ZNF586, BIRC3, STX1A, CR2, GCNT1, TBC1D9, SLC7A11, CYP51A1, HNMT, SIK1, MDFIC, LMO3, CRIP1, CLC, RNASE2, HLA-DOB,
MS4A1, ALCAM, CLIC3, DNAJA3, LDOC1, TLK2, HGSNAT, TNNI2, TENT5A, STEAP3, CAMK2N1, CXCL14, KCNE4, RGS2, VEGFC, PFKM, NT5E, IRS2, SERPINA1, IFI44L, CST3, TRIB3, RNASE1, PLXNB2, S100A7,
RASGRP1, GPR18, CRYBG1, IGFBP6, RSAD2, IKZF1, MAGEB2, VDAC1, SELL, NVL, ATP1A1, EBI3, CAPG, MT1E, SLC3A2, MYOT, CAVIN2, BANK1, GDF15, PIP5K1B, GTPBP2, CSF2RB, EDEM1, XAF1, PMP22,
CYB5R1, ENO3, CXCL13, DDIT3, CDKN1A, TNNC1, SOCS1, NDRG1, S100A6, WNT5A, EMP3, DLC1, CLCN3, BST2, CYP1B1, CRLF1, LEF1, TNFSF10, CEBPB, PGC, AZGP1, IGFBP3, LGALS2, CLU, MYC,
IL32, VEGFA, RGS16, APOBEC3B, ITK, PTGS2, HMGCS1, APLP2, CCL8, SCGB1D2, SLC1A3, CTSH, UBR4, IL7R, LYZ, KLHL21, DDIT4, ADAMDEC1, CYP27B1, MS4A3, NEDD9

Gene list: Evoxine
